Organism: Homo sapiens
Source: CM4AI KOLF21J CRISPRi Gene Perturbation Atlas, Harmonizome

Up-regulated genes (337):
NCR3LG1, CA10, ZXDC, TLE6, HMGCS2, GPR183, CAPN6, SOX10, CTDSP1, RASA1, FMO1, DPP10, CORT, TARBP1, MAGEE1, BCL7B, KANK3, SULT1A3, SPDYE2B, ADAM29, ATXN7L2, CLRN1, ALDH4A1, ADGRL4, AMBP,
CES3, PLIN4, FAT2, MIXL1, ABI1, TDRD7, CHKA, PROKR2, PPIE, GRK7, SLC35E4, H3C8, TMEM106C, LMTK1, HBQ1, ZPBP, RIPOR1, NXPH3, LRRC26, MMRN2, OR52A1, ARHGAP26, GPRC5A, ABCG5, IGSF6,
KLHL15, STK32A, SAMD5, RDH12, MEDAG, FCER1G, FRMPD1, DCLK3, MICALL2, TSNAXIP1, OPRK1, PPP1R36, STPG4, FLT3LG, TICAM1, UPK2, PCDHB11, MYO1H, GML, ZNF248, FLI1, PRSS22, FLNC, PHYHIP, SMCO2,
CFAP184, KISS1, SNAP91, ACOX2, PLD5, MAN2A2, ZNF442, SEPTIN4, ADCY10, LGALS7B, NANP, FUT2, GAL3ST4, MMP25, ACAD10, NOXA1, PLEKHA2, RCAN3, PITPNM1, MYH9, CRYBB3, GAL3ST2, TMPPE, CYGB, HHIP,
CYP2C19, SOX7, SLC22A9, FAM151A, UNC5A, BDKRB2, COL4A5, HIP1R, ZFP36, N4BP2, PAK3, ADAMTS7, CMKLR1, AQP3, ZNF599, BPIFB1, PIM3, GPRASP3, ILDR1, TRIM73, GOLGA6B, SYT15, CORIN, FAM50B, EFNB1,
ARHGDIG, RUMY4, TFCP2L1, PDE4A, GREP1, CD52, LONP2, PLLP, RAB7B, GMNC, PKLR, CDH10, ID4, SPATA20, CBR3, NINJ1, FSCN3, MYH14, TMEM39B, DHRSX, CC2D1B, TMEM81, CLIC5, MTR, ZNF181,
XAB2, ALKBH6, PRR15, SUSD4, FBXO43, SCD5, DUSP26, TMEM187, ENPP3, LYG2, NECTIN4, MID2, FRS3, PRKCSH, EIF4G3, GCSAM, C2CD5, RAX, GABRB2, LY6G5C, IL21R, RDH16, HRC, PLA2G4A, DBP,
CHST4, RBM11, HBA2, SLC26A6, ZNF837, KHNYN, H4C6, OR6C1, H4C16, NKPD1, SFRP4, GTF2A1L, ARHGAP18, PIK3C2B, C6orf118, OSCAR, RASL11A, AMPD1, NPIPB9, SELENBP1, CST1, FNDC1, HAPLN2, VIL1, TRIM58,
ERVFRD-1, ZNF653, FSD2, HSD17B1, CEBPE, KRTDAP, KCTD19, MARS1, SMIM41, TMC5, GOLGA6L4, C4orf33, NRP1, PODNL1, C1orf53, PRSS55, ZEB2, ECT2L, ZNF750, UQCRHL, MRPL15, CD248, OR2AT4, CLEC4A, F13A1,
H3C13, SEMA6B, DLGAP5, ANKZF1, TMEM71, TCN2, ARHGEF15, MGARP, TLL2, AGER, ZNF723, ZNF79, TNXB, PLXNA2, PTGDR2, FAM86B2, CAMK2A, EFHB, TEPSIN, FNDC7, ASPA, STRAP, TBC1D3B, RGSL1, IFIH1,
SVEP1, CNGB3, EPX, PHF20, AHRR, FYN, CPEB2, IPO13, PNMA2, PCBP4, EFEMP2, KCNJ10, ARHGAP45, OFD1, B3GALT9, SKIC2, ZNF879, MIEF2, GDF3, ZBTB7C, ECT2, EFCAB9, BCL2L12, SPRR2F, TRABD2A,
KIRREL2, NCAN, PAX7, FAM186B, CASP7, GLUD2, ITGA10, HYCC1, NLRP2, ZSWIM6, HLA-F, ADAMTS15, MYCT1, ADRA1D, LOC124902436, MROH8, H2AC4, ATP9B, FDX2, INSL6, DUSP2, GALNT7, C12orf42, ST18, LGALS4,
ZCCHC24, UBE2L5, SUN3, CCK, TMEM272, CDHR1, FGF22, ANXA13, IQCN, C11orf52, NR2E3, NMUR1, ASB4, AQP1, ASPH, FABP6, AZIN1, CORO1A, RHBG, LEF1, USP35, GDA, HPCAL4, EGFLAM, EVI5,
SCN2B, NFKBIE, WLS, PIK3IP1, TOGARAM2, HCN4, KCNIP2, DESI2, TUG1, SPEF2, RASSF5, KIF21B

Silenced gene: BUB3
